Organism: Homo sapiens
Source: Harmonizome dataset LINCS L1000 CMAP Signatures of Differentially Expressed Genes for Small Molecules
Set type: small molecule perturbation
Association: gene-small molecule associations by differential expression of gene following small molecule perturbation
Measurement: gene expression by L1000 assay

Increased expression (44):
1060P11.3, ABL1, ADAMTS5, ADGRL4, CD74, CPE, CREM, CRIP1, CRIP2, DDIT4, DDR2, EPAS1, FXYD6, GABRP, GREM1, HOPX, ID4, IFI6, IGFBP5, IGKC, IGKV1-5, IGL, KRT6B, PCK1, PDE4B,
PGF, PLEKHO1, PLPP3, PLVAP, POSTN, PTN, RGS5, SFRP1, SRGN, SSPN, STC1, TCF4, TNFAIP6, TRD, TRDV3, UCHL1, VTCN1, XYLT1, ZNF331

Decreased expression (52):
ABCE1, ACTN1, AHNAK2, ALCAM, BLCAP, CCN1, CCNA2, CCND1, CENPA, CEP55, COTL1, CTSH, DLGAP5, DUSP14, EFEMP1, FAM216A, FOSL1, GRSF1, KIF20A, KIF23, KIF2C, KPNB1, LEF1, LTF, MKI67,
MYC, MYOF, NOLC1, P3H2, PIN1, PLK1, PUS7, RHOBTB3, RRP1B, SEMA3C, SET, SLCO1B3, SMAD3, SORD, SORL1, SPDL1, SRSF7, TBC1D8, TGFBI, TIMM13, TLE1, TM4SF1, TNS3, TOP2A, TPX2,
TRIM14, TSEN2

Set: BRD-K50140147_HY-10192_PC3_6.0_h_10.0_um
